Set: BRD-K20696416_NVP-AEW541_MCF10A_3_h_1.11_um
Species: Homo sapiens
Database: Harmonizome dataset LINCS L1000 CMAP Signatures of Differentially Expressed Genes for Small Molecules
Set type: small molecule perturbation
Association: gene-small molecule associations by differential expression of gene following small molecule perturbation
Measurement: gene expression by L1000 assay

Increased expression (48):
1060P11.3, CFD, ACTG2, IGFBP5, TSC22D3, CXCR4, GPX3, CRYAB, FHL1, SEL1L3, CSRP2, CXCL8, GRB14, TXNIP, SPARCL1, TFF3, RPS4Y1, ANOS1, SAT1, HOXA5, TMT1A, SCNN1A, UCP2, PXMP2, NFIB,
KLK11, RARRES1, CASP2, CDKN1B, CBLB, CCND2, AQP3, SRSF6, NEAT1, CLEC2B, FBN2, NEDD4L, HNRNPL, HNRNPH1, KIF14, PDCD4, MYH11, SETBP1, TPM2, LIPG, PER1, SELENOP, LGALS1

Decreased expression (31):
- LTF (lactotransferrin)
- DDX21 (DExD-box helicase 21)
- MICAL2 (microtubule associated monooxygenase, calponin and LIM domain containing 2)
- RAI14 (retinoic acid induced 14)
- AGR2 (anterior gradient 2, protein disulphide isomerase family member)
- SPEN (spen family transcriptional repressor)
- VTCN1 (V-set domain containing T cell activation inhibitor 1)
- SCG2 (secretogranin II)
- HES1 (hes family bHLH transcription factor 1)
- DKK1 (dickkopf Wnt signaling pathway inhibitor 1)
- GNA15 (G protein subunit alpha 15)
- MAGEA6 (MAGE family member A6)
- SLC5A6 (solute carrier family 5 member 6)
- FXYD3 (FXYD domain containing ion transport regulator 3)
- PRKCB (protein kinase C beta)
- ADO (2-aminoethanethiol dioxygenase)
- MAGEA3 (MAGE family member A3)
- POSTN (periostin)
- ACTN1 (actinin alpha 1)
- CCR7 (C-C motif chemokine receptor 7)
- TOX3 (TOX high mobility group box family member 3)
- MAGEA12 (MAGE family member A12)
- RPL39L (ribosomal protein L39 like)
- FOSL1 (FOS like 1, AP-1 transcription factor subunit)
- SRSF7 (serine and arginine rich splicing factor 7)
- PRKCA (protein kinase C alpha)
- HPGD (15-hydroxyprostaglandin dehydrogenase)
- HBD (hemoglobin subunit delta)
- ATIC (5-aminoimidazole-4-carboxamide ribonucleotide formyltransferase/IMP cyclohydrolase)
- EFNB2 (ephrin B2)
- HBEGF (heparin binding EGF like growth factor)
